Organism: Homo sapiens
Source: Enrichr library LINCS L1000 CRISPR KO Consensus Sigs
Set type: genes differentially expressed after knockdown, knockout, mutation or overexpression of the named gene
Resource: https://maayanlab.cloud/sigcom-lincs/#/Download

Up-regulated or higher (243):
AAMDC, ABCA8, ACSM3, ADAMDEC1, AEBP1, AGR2, AHNAK2, AKR7A2, AKT3, ALDH1A1, ALDH1A3, ALG8, AMIGO2, APOC1, ARHGAP17, ASRGL1, AXL, BST2, BTBD3, CCDC92, CD300A, CDH1, CDH17, CDKN2A, CDS2,
CEBPD, CFB, CGA, CHP1, CLCA1, CLDN3, CLEC2B, COL1A1, COL5A2, COMP, CPM, CRIP1, CTSZ, CXADR, CXCL10, CXCL11, CXCL9, DACT1, DDAH1, DDX60, DEGS1, DENND5A, DPP4, DSP, ECM1,
ELOVL5, ENC1, ENPP1, EPCAM, ESRP1, F2RL1, FABP1, FCGBP, FN1, FNBP1L, FSTL1, GALC, GAPDH, GDF15, GJA1, GNAI1, GOLGA8H, GPX2, GPX3, HEPH, HERC6, HGD, HMGCS1, IFI27, IFI44L,
IFI6, IFIT1, IFIT2, IFIT3, IFITM1, IFITM2, IL6R, IQGAP2, IRF7, ISG15, ITGA4, KANK1, KCTD14, KLHDC2, KRT18, KRT20, KRT8, LAMB1, LAMC1, LAMP5, LAPTM4B, LCN2, LEFTY1, LGALS1, LGALS3BP,
LGR4, LTBP2, LXN, MALL, MAP7, MARCKSL1, MBP, MERTK, MGST3, MICAL2, MINK1, MLLT3, MLPH, MMP1, MS4A12, MSN, MT1X, MTCL1, MTMR11, MUC13, MVP, MX1, MX2, MXRA5, MYB,
MYLIP, MYO5C, MYO6, MYOF, MYRF, NID2, NINJ2, NT5E, OAS1, OAS2, OAS3, OASL, OLFM4, PAK1, PARP12, PBLD, PCK1, PCNA, PDGFRA, PEG3, PELI2, PHACTR2, PIGR, PIR, PLAAT3,
PLAAT4, PLAT, PLOD2, PLS1, PLXNC1, PMEL, POLR1D, PPIC, PROM1, PRSS3, PTCH1, PTGIS, PTK2B, PTP4A1, PTPRA, PTPRD, RAB25, RALGAPA1, RAP1GAP2, RARRES1, RCAN2, REEP5, RNASE1, RRBP1, RSAD2,
S100A10, SATB2, SCG5, SCGB2A1, SCGB2A2, SCRIB, SERPINA1, SERPINI1, SFRP4, SHTN1, SIDT2, SIK1, SLC20A1, SLC25A13, SLC26A2, SLC26A3, SLC44A4, SLC46A3, SMAD7, SORT1, SP110, SPARC, SPATA20, SPINK1, SPINK2,
SPINT2, SRC, STK10, STX3, STXBP2, SULT1A2, SYNE1, SYNJ2, TAP1, TCTA, TECPR2, TENT5A, TFF3, TGFB1I1, THAP12, THBS1, TICAM1, TNFSF4, TOX3, TPD52, TPP1, TPSAB1, TRIM22, TRIM44, TSPAN13,
TTC39A, TUBB6, TXLNA, TXNIP, UBR4, UGDH, UGT2B17, UNC13B, USP18, VAV3, VCL, VIL1, VTCN1, WIF1, XAF1, ZBTB20, ZG16, ZMYND8

Down-regulated or lower (244):
ACTA1, ACTC1, ADGRE5, ADGRG2, AIM2, ALDH3B2, ALOX15B, ANOS1, AOPEP, APEX1, AQP3, ARHGEF10, ARNT2, ASS1, ATAD2, ATP2A1, AURKB, AUTS2, AZGP1, BIRC3, BMP7, C7, CA2, CA3, CADPS2,
CALML5, CAPN6, CASQ1, CAV1, CAV2, CBS, CCR7, CCT4, CD1B, CD1E, CD27, CD40, CDC6, CDK14, CEMIP, CETN2, CHEK1, CHRDL1, CIAO3, CKM, CLCA2, CLDN10, CLIC2, CNN2, COPS7A,
COX6A2, CR2, CREG1, CRELD2, CSF1R, CSRP2, CSRP3, CSTA, CXCL12, CXCL5, CYB5A, CYP1B1, CYP2A6, DAXX, DES, DHRS3, DIPK1A, DOK5, DSG3, EEF1A2, EGR2, EIF1AY, ELANE, EMX2, ENPEP,
ENPP2, EREG, ETNPPL, EXO1, EXOSC5, FABP6, FAIM2, FGF13, FKBP4, FMO3, FNBP1, FOXG1, FPGS, GALNT14, GAP43, GAS1, GATM, GOLT1B, GOT1, GPC3, GRB14, GRB7, HBB, HLA-DQA1, HSPA8,
HSPB3, HYAL1, ID3, IDH2, IFRD2, IGFBP2, IL15, INHBE, INTS13, KCNG1, KDM5D, KLHL41, KMO, KRT13, KRT14, KRT15, KRT17, KYNU, L1CAM, LAMP3, LBP, LDB2, LIG1, LIMCH1, LPL,
LTF, LY6D, LYPD3, MAGEA3, MAGEA6, MAL, MB, MCM2, MCM5, MCOLN1, MEF2C, MEOX2, MLF2, MME, MMP10, MMP2, MNS1, MOXD1, MSMB, MYBL2, MYBPC1, MYH2, MYL1, MYL2, MYOT,
MYOZ2, NES, NMD3, NMU, NPY1R, NR2F1, NREP, NT5DC2, NTRK2, NUDT9, NUSAP1, OIP5, OLFM1, OLFML2A, OPHN1, ORC1, P3H2, PDE4B, PHLDA1, PIP, PKIA, PLA2G4A, PLCB1, POLD1, POLR2I,
POPDC3, POU2AF1, PPIF, PPP1R3C, PRKD3, PSAT1, PSMD5, RAN, REEP1, RELB, RFC2, RFC5, RFTN1, RGCC, RGS3, RPS4Y1, RSL1D1, RTN2, RYR1, S100A2, S100A7, S100A8, S100A9, SERPINB3, SERPINB4,
SET, SGCG, SHB, SHCBP1, SHMT2, SIX2, SLC1A1, SLC2A5, SLC4A1, SLC6A8, SLN, SMAD1, SMCO4, SMPX, SNCAIP, SOX11, SPC25, SPRR1A, SPRR3, SRD5A1, STAC, STATH, TAF7, TBC1D31, TBX2,
TEAD4, TFRC, TMOD1, TNC, TNNC1, TNNC2, TNNI1, TNNI2, TPI1, TPM3, TSPYL5, TTN, TXNL4B, UBQLN2, UGT2B28, UQCRC2, USP13, YBX3, ZNF232

Gene list: MED12
